# CPC006 OV7 6H-nsc 95397-10.0

Organism: Homo sapiens
Source: Enrichr library LINCS L1000 Chem Pert
Set type: genes differentially expressed after treatment with a drug or compound
Resource: https://clue.io/

Up-regulated or higher (88):
- AKR1B1 (aldo-keto reductase family 1 member B)
- ALOX5AP (arachidonate 5-lipoxygenase activating protein)
- AP2S1 (adaptor related protein complex 2 subunit sigma 1)
- APOE (apolipoprotein E)
- AQP1 (aquaporin 1 (Colton blood group))
- ARHGAP28 (Rho GTPase activating protein 28)
- ARHGAP35 (Rho GTPase activating protein 35)
- ATG13 (autophagy related 13)
- ATP11A (ATPase phospholipid transporting 11A)
- ATP1A1 (ATPase Na+/K+ transporting subunit alpha 1)
- ATP2B1 (ATPase plasma membrane Ca2+ transporting 1)
- ATP2B2 (ATPase plasma membrane Ca2+ transporting 2)
- ATP5F1D (ATP synthase F1 subunit delta)
- ATP6V1E1 (ATPase H+ transporting V1 subunit E1)
- ATPAF2 (ATP synthase mitochondrial F1 complex assembly factor 2)
- BAHCC1 (BAH domain and coiled-coil containing 1)
- BAP1 (BRCA1 associated deubiquitinase 1)
- BBX (BBX high mobility group box domain containing)
- BCLAF1 (BCL2 associated transcription factor 1)
- BMP3 (bone morphogenetic protein 3)
- BNC2 (basonuclin zinc finger protein 2)
- BRS3 (bombesin receptor subtype 3)
- BTD (biotinidase)
- BTN2A2 (butyrophilin subfamily 2 member A2)
- C2orf42 (chromosome 2 open reading frame 42)
- C5 (complement C5)
- CARMIL1 (capping protein regulator and myosin 1 linker 1)
- CCHCR1 (coiled-coil alpha-helical rod protein 1)
- CCND1 (cyclin D1)
- CD44 (CD44 molecule (IN blood group))
- CDC40 (cell division cycle 40)
- CEACAM5 (CEA cell adhesion molecule 5)
- CEP170 (centrosomal protein 170)
- CEP43 (centrosomal protein 43)
- CEP85 (centrosomal protein 85)
- CLEC16A (C-type lectin domain containing 16A)
- CLPX (caseinolytic mitochondrial matrix peptidase chaperone subunit X)
- CMAS (cytidine monophosphate N-acetylneuraminic acid synthetase)
- CNMD (chondromodulin)
- COPS7A (COP9 signalosome subunit 7A)
- CRIM1 (cysteine rich transmembrane BMP regulator 1)
- CRNN (cornulin)
- CROCC (ciliary rootlet coiled-coil, rootletin)
- CYLD (CYLD lysine 63 deubiquitinase)
- DDIT4 (DNA damage inducible transcript 4)
- DDX27 (DEAD-box helicase 27)
- DICER1 (dicer 1, ribonuclease III)
- DLGAP4 (DLG associated protein 4)
- DOK4 (docking protein 4)
- DSG2 (desmoglein 2)
- DSP (desmoplakin)
- ELK4 (ETS transcription factor ELK4)
- EN1 (engrailed homeobox 1)
- EPOR (erythropoietin receptor)
- FGFR2 (fibroblast growth factor receptor 2)
- FOSL1 (FOS like 1, AP-1 transcription factor subunit)
- GPR22 (G protein-coupled receptor 22)
- HADHA (hydroxyacyl-CoA dehydrogenase trifunctional multienzyme complex subunit alpha)
- HDGFL3 (HDGF like 3)
- HEATR1 (HEAT repeat containing 1)
- HEMK1 (HemK methyltransferase 1, mitochondrial release factors N(5)-glutamine)
- HNF4G (hepatocyte nuclear factor 4 gamma)
- HNRNPAB (heterogeneous nuclear ribonucleoprotein A/B)
- IPO13 (importin 13)
- ITCH (itchy E3 ubiquitin protein ligase)
- KIF5C (kinesin family member 5C)
- KLHL21 (kelch like family member 21)
- LOXL1 (lysyl oxidase like 1)
- LRRC14 (leucine rich repeat containing 14)
- MAGEB2 (MAGE family member B2)
- MRPL11 (mitochondrial ribosomal protein L11)
- NALF2 (NALCN channel auxiliary factor 2)
- NOS3 (nitric oxide synthase 3)
- NPRL2 (NPR2 like, GATOR1 complex subunit)
- NR3C1 (nuclear receptor subfamily 3 group C member 1)
- NRF1 (nuclear respiratory factor 1)
- PKLR (pyruvate kinase L/R)
- PNMA2 (PNMA family member 2)
- POLD4 (DNA polymerase delta 4, accessory subunit)
- PTK2B (protein tyrosine kinase 2 beta)
- RAB11FIP2 (RAB11 family interacting protein 2)
- SH3BP5 (SH3 domain binding protein 5)
- SMNDC1 (survival motor neuron domain containing 1)
- SUV39H1 (SUV39H1 histone lysine methyltransferase)
- TEX41 (testis expressed 41)
- UBQLN2 (ubiquilin 2)
- UTP14A (UTP14A small subunit processome component)
- ZW10 (zw10 kinetochore protein)

Down-regulated or lower (96):
AASS, ABCC8, ABHD2, ACOX1, ADAM28, ADH5, ADRA1A, AICDA, AK2, AKR7A3, ARHGAP32, ARHGAP33, ARHGEF7, ASB6, ATP8A1, BLNK, BLOC1S1, CALY, CCL2, CEACAM1, CENPN, CLCNKB, CLEC7A, CLIP1, CLN5,
CPNE3, CSN1S1, CTRB2, CYB561, DNMT1, DNPH1, DPM3, DPY19L2P2, DPYSL4, DRD2, EIF5A, ESR1, FAM234B, FANCI, FOXD2, FPGS, FTSJ1, FUBP1, GM2A, GMFB, GUF1, GYG2, H2BC8, HESX1, HNRNPH2,
IDH3G, IL13RA1, IL16, INSL4, KAZN, KNOP1, KRT5, LILRB3, LOX, LPGAT1, MLEC, MTA1, NAV2, NPR1, NRP1, NRXN2, OXA1L, OXCT1, PNLIPRP2, PPFIBP2, PPP1R7, PPP2R5D, PRG4, PWP1, SFRP1,
SNHG20, SPOCK3, ST8SIA3, STAT3, SYDE1, TAF1D, TBC1D15, TOX4, TULP2, UBR7, USP6NL, ZNF232, ZNF783, ZNF787, ZNF79, ZNF821, ZNF83, ZNF862, ZNHIT2, ZNHIT3, ZNHIT6
